Organism: Homo sapiens
Source: Enrichr library HDSigDB Human 2021
Set type: gene signatures collected for Huntington's disease research
Resource: https://www.hdinhd.org/

Genes (1002):
PLEKHA5, ARPP21, XPO6, CCDC88A, PTK2B, PPP1R26, FAABTP, CILK1, TSPAN3, VPS41, TCF7L2, MIB1, AFAP1, FAT4, DHRS4, ABCC2, OSTN, RPS3, ARB2A, CA3, LIN9, XIRP2, CHEK2, ANGPT2, PRDM2,
CBL, ZFP36L1, PIK3R3, XPO5, DNAJC16, NCAM1, STOM, SACM1L, NAB2, SYNRG, PTPN21, TVP23C-CDRT4, APP, LRCH4, PAFAH1B1, FEZ2, ABI2, NADSYN1, GADD45A, FZD5, PAH, SLC36A1, STX2, ETS2, NUP93,
CDKN1A, FZD6, NPHP1, PRAM1, HDAC6, CDC42, ARHGAP22, CILP, ANKS1A, KANK2, MFSD2A, GALNT7, PHF8, KRT83, CLSTN2, SMARCC2, FREM1, CNNM2, DNAH11, PNRC2, RUFY3, FAM227B, ITGA9, TSTD2, PYY3,
ATP7A, DDX27, LCP2, CTNND1, CCNA1, CHEK1, MEF2A, ABLIM1, THADA, NCSTN, DUSP16, PGR, SUSD4, METTL2A, NDE1, ZNF445, CBFB, KMT2C, ST8SIA1, CHD6, CLRN1, SH3BP1, CHPF2, MGA, ZNF428,
MBNL2, EFCAB7, ZNF709, MON2, FAM184B, KDM5B, TNFRSF10C, GLG1, PKP4, DCLK1, ATP5IF1, B3GLCT, ARHGAP24, GON4L, MTSS1, HBG2, CAMSAP2, WDFY3, RFPL4AL1, SEC16A, MYH8, LETMD1, INO80D, PPP1R12B, SNX19,
MCM6, IKBKG, MELK, LRP4, BLOC1S4, CABIN1, CDK4, MYO15B, DLX1, BRD3, CCDC8, KCNT2, MEFV, AIF1L, SIGLEC24P, RANBP2, MTMR10, WDR86, HMGB3, DAAM1, SPPL3, ENOX2, GYS2, WDFY2, DNMT1,
CA9, CTDSP1, EOLA1, DHRS4L1, PMAIP1, BCL2L2, ZHX2, CCNB1, SEPTIN9, FUT8, OCIAD1, TCTA, GOLGA3, COL5A2, ITSN1, ZFYVE21, CD63, LRRC8B, CEBPB, KYNU, ADAMTS1, ARHGAP42, SIN3A, GGT3P, CASK,
SMARCC1, CDR2, PANK2, CACNA1B, SENP3, ARRDC4, TMCC3, ATXN2, POGZ, CHD4, WDR19, IQCJ-SCHIP1, AKT3, EOLA2, ZNF217, ZNF8, SGSM3, F11, MORN5, SLC25A17, RGS2, PRRC2B, KIAA1328, FAM174B, ZMYM3,
TEP1, TTC28, SLC12A4, ZC3HC1, PRICKLE2, DDX24, MYO15A, PPP6R2, SRGAP1, TMEM107, RNF10, SLC2A13, KANK1, PREPL, MDM2, CCL25, ZNF606, PPP1R1B, UBR5, CEP290, ZNF711, MACF1, APTX, CDC42BPB, IRAG2,
TSTD1, CCDC93, SIGLECL1, AKR7A3, BTAF1, RAP2A, CDK5RAP2, JRK, UBE2H, SUPT3H, TBX6, PYGL, CD27, SETX, RRBP1, POLD3, STK24, GDA, PPM1D, CAMK2G, ELAVL2, CFHR3, PDCD11, HSF1, BMPER,
ZNF382, MAPK8IP3, ZNF274, ADGRV1, NECTIN2, CSNK1A1, NF1, CNRIP1, DST, TTLL11, SF3B3, PPP1R12A, ZMYM2, AKR7L, SRRM1, LAMB2, OGA, PABPN1, ARHGAP20, HERC1, BTN2A3P, PRODH2, NSD1, LCMT2, RBM47,
MSTO1, ZNF160, OSBPL2, SNURF, NSD2, UBE2J1, JADE1, ARHGAP28, DNAAF4, SLC5A11, RPS6KA5, CDK12, ACSF2, AFG3L1P, LYL1, NPC1, EGFEM1P, MAGEB1, PDE4C, HIVEP1, CEP350, TRAK1, PTPN9, PPP2R5A, KIF13A,
PRSS22, FMR1, ADNP2, SUZ12, CPE, SRCAP, FAM13A, SMARCA4, RCCD1, PPARGC1B, LRRC24, MPHOSPH10, MAGEB4, OR4M1, ZFP36L2, MYO9A, CLN8, MIER3, HECTD1, PCDHA10, TMEM183BP, FOCAD, GIPC1, SBF2, MDC1,
ROCK1, TPTE, PLAU, SVEP1, CHSY1, CCDC169-SOHLH2, TASOR, SEC63, HCFC2, IGFL4, DSEL, PLEKHA6, FANCG, TMEM212, NASP, RAP1GDS1, LIMCH1, GSK3B, MAP2K5, KIAA0408, ZNF329, IPPK, PI4KA, CERKL, AXL,
BIRC3, KLHL2, ZBTB35, SALL2, PARD3, OBSL1, YAP1, PDE6H, TAF1L, KATNAL2, OAS1, TNFRSF10A, POPDC2, SEC14L1, CORO1C, ZFP82, USP54, PNMA8A, GALNS, PCBP3, EGFR, SYTL2, ARK2C, HMCN2, ACTC1,
GPKOW, ZNF462, BEST3, SNRPN, ALOX15, NCK2, LDLRAP1, AFAP1L1, ATP11A, ALS2, DZANK1, ANP32B, TRAFD1, METTL1, ELP1, TP53I11, MINDY4B, CNTNAP3C, DCAF7, PLEKHA7, NAA16, DYRK2, AKAP9, NAV3, ZRSR2P1,
PARP4, SLC52A1, SCARB2, CLASP2, FST, EP300, FDXR, PDGFC, CCDC80, MAP4K4, NOP2, RNF167, IDH3G, PNN, UTP14C, DNAAF11, STEAP3, CA4, B3GNT6, ITGA3, SUGP2, ATP13A3, HSPH1, FBXO30, ZSCAN18,
MAFK, PHKA1, ZNF267, SIGLEC1, EZH2, TBC1D16, LBR, PARD6G, TMEM79, PPP2R1B, POLR3B, DHRS4L2, AHNAK, DNA2, CUBN, RFPL3, CNTNAP3B, OR4Q3, PICALM, CFH, KMT2E, COL4A6, PTCD3, PPP1R36, ZNF655,
WEE2, KLF5, GUCY1B2, NOL4L, CHD7, CKAP2, INPP4B, ATP5PO, RARA, TUT7, PHF21A, EDC4, KIAA1217, GLT1D1, AGPS, PYY, HBG1, KLHL12, TPPP2, PTPRK, FZD1, TMC3, DPEP2, RUVBL1, TRUB2,
PAXIP1, REXO5, KMT2B, SUN1, GTF2IRD2, GGTLC2, GOLGB1, MSANTD1, SLC44A5, TENT5A, TJAP1, NWD1, ENPEP, TMEM183A, NCF1, HECW2, LRRC28, PCNT, PEX5L, PCDHGC3, AKAP13, MYH4, ZNF426, TTC21A, KNSTRN,
NHSL1, ZC3H15, ALDH1A2, ADAMTS9, TSHZ2, UBN1, BACE1, SCFD1, MBD5, NOL12, DLGAP4, RUNX1, CRISPLD1, ZSWIM4, CCDC14, RIMS1, MYO6, RCBTB2, PNPLA3, CAMK2D, CHD3, HMBOX1, RELN, MAP3K14, SLIT2,
TULP4, RCBTB1, SESN3, SGSM2, DDX41, HAGHL, EGR1, CELF2, NCOA6, LAMA2, PAK5, BPTF, TNFRSF10D, CYP26B1, KLHL18, CEP57, SPAG17, BAMBI, SECISBP2, CERS5, DAPK2, BTN2A2, SELENON, AGPAT5, NOXO1,
CFHR2, ITPR2, MSI2, ELAVL1, STK39, SPOCK2, ZNHIT6, MAP4, CES2, TBC1D4, RALGAPA2, HPGD, ZNF836, DENND1A, CELF1, TRRAP, CD99, TGFB3, MARK3, ARHGEF2, TLE6, KCNJ16, PDLIM3, MORN4, MMP16,
CCAR1, LMF1, BTBD7, CALCOCO1, GNAS, SEZ6L, DYNC1I2, PPP1R16B, NPNT, GGT2P, ZRSR2, RREB1, ANAPC1, ITGB1, DYNC2H1, EXOC4, ANKRD16, DDX42, ACP2, PDE11A, SLC71A1, HELZ, PDLIM5, NUP188, RFPL2,
SLC52A2, PTPRB, IQGAP1, MAGEB18, ANKRD10, TRIM32, NOG, SCHIP1, GGTLC1, RBMS3, LTBP2, NBEAL1, HNRNPUL1, PLXNA3, EDEM3, TOP1, POLN, POLR2A, CCDC12, RTTN, SLC7A6, HSPG2, NEGR1, BAZ2A, ASPH,
FAT1, TC2N, MEG8, RRP8, ARHGEF12, PLEKHG4, LIMA1, PEG10, TMEM50B, TGFB2, KIF2A, FKBP14, EDA2R, MAGEB2, PTPN2, NOTCH2, PTPRD, LUC7L, RPS19, EPB41L3, NUP205, GMEB1, NCKAP5, BBX, TAOK1,
EDIL3, CHD1L, CHRNA1, GGT1, TOM1L2, UBE2Q2, ABCD3, PSD2, GRK3, TNRC18, HNRNPU, MYCBP, SNX14, UTP14A, MRTFB, MYOM1, FSD1L, ATAD2B, TAF1, TMEM63A, AGK, TG, LRTM1, NCOA2, AKR7A2,
FAS, FGGY, AAK1, TCP11L1, ZNF583, TMEM218, MACROH2A1, KLHL13, RNF144A, COL19A1, MBD1, AP2B1, OSBPL8, ZNF471, NAA40, E2F3, NISCH, CHD9, SAP130, CBY1, TMEM101, DARS1, SOX1-OT, VIT, JAZF1,
HTT, HOOK2, HINFP, ZNF347, SYNE1, CNTNAP3, CAPRIN2, AP5B1, SEC61A2, DAPK1, CAPN5, CALD1, SLC7A11, CHGB, MADD, LAS1L, ILF3, HBE1, USP7, PFAS, PKD1, RAPH1, RFPL4A, VSX1, MEG3,
ATP11B, ARMCX4, ABI3BP, CIRBP, PLXDC2, JCAD, PRSS36, TMEM200A, ODF2, CCT5, SOHLH2, CAB39L, CEP95, PLPP5, CDH10, FAM107B, TMEM39B, ADAM33, YY1AP1, SREK1IP1, AGRP, COL6A1, HAPLN3, HEATR5B, ZNF800,
NCF1B, ANXA2P2, RNF8, VMP1, PDE8A, SNX15, L3MBTL4, PROSER1, ANKRD28, CAND1, COL24A1, OFD1, MYO1E, MED1, EMC1, PIEZO2, JAM3, SPTLC1, GPX2, PDE4B, NCOR2, ZNF665, TVP23B, MCM5, ZNF585A,
RAD54L2, DDX55, SPEN, MARCHF10, EPHA4, EPB41L5, ZNF354A, MAST2, TLE4, BPI, ZNF551, PNISR, SRGAP2, PLCE1, MAFG, CFHR1, CEP128, PRKD1, MFHAS1, PRR14L, CECR2, EFNA3, CPNE8, CHRNA3, LARGE1,
AHDC1, MTURN, MIER1, BACH2, TGIF2, OSBPL6, COL12A1, HSPD1, CLIP1, DTX4, USP11, TPTE2, NCAPD3, KHNYN, BIN1, CRY1, PIP5K1B, CFHR4, NID2, TBL1Y, CEP135, CSMD3, PRKAR1A, PAGR1, TARBP2,
ZNF790, METTL2B, MTR, OR4M2B, NAB1, ZNF841, CAVIN3, KLK1, ANK3, RNF122, IGFL2, GRAMD2B, PTGR1, ZKSCAN5, ADCY6, PRUNE2, SSB, CATSPERG, ERCC6L2, ZNF423, MRAP, TNFRSF21, EML4, ZNF317, ANKRD27,
TMEM47, GALNTL6, IDS, ANXA2, BMS1, TERF2, GART, ZC3H7A, LRRC46, COBLL1, DBF4, NES, ERBB3, PNCK, NYNRIN, BRWD3, PAF1, CDC42EP3, LMO7, FBXO5, EPB41L4B, POU3F4, MAX, IFT20, TMEM253,
CSN2, TXNL1, BACH1, ARPC5L, VSTM2L, XPO1, RASA1, SEPTIN3, SRP19, AAAS, STOX1, ZNF235, PDE5A, MBNL1, CLDND2, BTN2A1, ANKRD9, ABL1, LPIN3, NCAPD2, MRPS7, SETMAR, TRO, IGFL3, GLRB,
MYCBP2, KDM4C, SEC24A, TCF7L1, BNC2, KIF13B, DDAH1, HECTD4, LOXL4, SPATA18, TBL1X, TP63, TVP23C, TAB3, TET1, PKIG, BORCS8, TASOR2, BDP1, TNFRSF10B, VPS37C, BEX3, HOXA3, LRRK2, FCGRT,
PLEKHB2, CDK13, HOTAIRM1, ZNF667, CYREN, DIAPH2, COL16A1, NCBP1, KRT81, MAP3K7CL, THOC2, KLC1, CDYL, TMEM59, GNPTAB, FLT3, LAMC1, SEMA3B, ACTR3, RFC5, HMGN1, NARS2, SPTAN1, RWDD3, ALMS1,
SYNPO2, TSC22D2, TTLL5, KIAA0232, PITPNM1, KANSL1L, PRKDC, TNIK, RFPL1, REPS2, SYMPK, CBFA2T2, GGTLC3, SETD3, NCF1C, LTBP4, ARFGAP1, OR4M2, PIKFYVE, NRDE2, KDM1B, LAMP1, HIF1A, MRI1, PLEKHA2,
BCOR, SIPA1L2, STRN, GTF2I, ZNF585B, EHMT1, MRC2, VDAC2, MUSK, DESI2, SNX7, SLC44A2, RNF31, FNDC3B, SCPEP1, STMN1, MYBPH, SETD5, TPX2, DNAAF9, ZNF880, GTF2IRD2B, SNX1, ARHGAP9, GCNT2,
PHF23, MAPK1IP1L

Gene set: Genes Up-Regulated In Myotonic Dystrophy 2 Markers In Human Quadriceps Muscles GSE47968
Study: GSE47968
